# DHRS11

Organism: Homo sapiens
Source: CM4AI KOLF21J CRISPRi Gene Perturbation Atlas, Harmonizome

Up-regulated genes (241):
ABCA8, ABCD2, ACER1, ACOT12, ADAM2, ADH1B, ADRA1B, AFM, AGPAT5, AGT, AKR1C2, ALDH3A1, ALG10B, ALK, ANHX, ANK2, APBA3, APBB1IP, AQP4, AREG, ASB11, ATP13A5, AUH, B3GALT1, BACH1,
BRWD3, BSX, C16orf78, C16orf86, C17orf107, C5orf46, CARNS1, CATSPER1, CATSPERZ, CCDC82, CCL5, CDCA5, CDH6, CDKN2A, CEACAM8, CENPN, CFAP47, CFAP97D2, CHRNA6, CHRNB3, CLCA1, CLEC7A, COL19A1, COL22A1, COMP,
CPA4, CPNE2, CPNE4, CRB1, CRYBB2, CTNND2, CTXND1, CXorf58, CYP2A6, CYP2D6, CYP3A43, CYSLTR1, DBX2, DCLK2, DDC, DET1, DKK1, DPY19L4, DUOXA1, DYNLT4, DYTN, EFCC1, EHF, EIF2S2, EPPIN,
F2, FAM161A, FAM181A, FCER1G, FETUB, FNDC1, FOXC1, FOXI2, FPR2, FRG2C, GARIN6, GBA3, GCNT3, GFRAL, GJA5, GLUD2, GNAT3, GOLGA6L4, GOLGA8N, GPR179, GPR33, GPR85, GRXCR2, GSK3A, GTSF1,
GZMM, HES5, HEY2, HHAT, HIGD2B, HLA-DPA1, HLF, HOPX, HRG, HUNK, IFI27L2, IFIT2, IGF1R, IL1A, IL1B, IP6K3, IRF2BP1, ITGAD, KCNK7, KCNN4, KL, KMO, KRTAP5-7, LAMA4, LCP2,
LDLRAD4, LEPR, LHX5, LOC124902436, LSMEM1, LST1, LY86, MAL, MAP2K5, MASP1, MBLAC1, MCTP1, MGP, MIOX, MOV10, MPIG6B, MSANTD1, MSX1, MYL10, NANOS2, NANOS3, NATD1, NECTIN4, NEFL, NFAM1,
NGB, NHEJ1, NPBWR1, NR2F2, NTN5, NTRK1, NTRK2, NUP62, NXF2, NXPE2, OCSTAMP, OMA1, OR2AJ1, OR2L2, OR56B2, P2RX6, PCDHA6, PCDHA9, PCDHGA10, PCDHGA7, PDC, PDILT, PEF1, PNMA6F, POSTN,
PPBP, PRDM12, PRRT1B, PRSS57, PSG7, PSMA8, RANBP10, RCBTB1, REEP1, RGS21, ROBO4, RRS1, RTL9, RTN4RL1, SBK3, SCN2B, SFTPB, SGCA, SHCBP1L, SHISA8, SIAH3, SLC10A4, SLC12A3, SLC22A7, SLC25A31,
SLCO1B3, SLITRK1, SNRPA, SOHLH2, SP9, SPINK9, SPMIP10, SPMIP3, SPP2, ST18, ST6GALNAC1, TAF9B, TAS2R1, TAS2R46, TAT, TBX3, TCN1, TEKTL1, TGM6, THSD1, TMEM151A, TMEM52B, TMIGD2, TNFRSF6B, TRADD,
TRIM24, TSBP1, UBAP1, UBE2L5, VIT, VKORC1L1, VN1R1, VTCN1, WASF3, YTHDC2, ZBTB24, ZC3H11B, ZC3H12D, ZCCHC17, ZNF541, ZSCAN4
